# CPC005 HA1E 24H-trifluoperazine dihydrochloride-10.0

Organism: Homo sapiens
Source: Enrichr library LINCS L1000 Chem Pert
Set type: genes differentially expressed after treatment with a drug or compound
Resource: https://clue.io/

Up-regulated or higher (29):
- ACSF2 (acyl-CoA synthetase family member 2)
- APMAP (adipocyte plasma membrane associated protein)
- C11orf58 (chromosome 11 open reading frame 58)
- CDC14B (cell division cycle 14B)
- CDK2 (cyclin dependent kinase 2)
- CLPX (caseinolytic mitochondrial matrix peptidase chaperone subunit X)
- CLTA (clathrin light chain A)
- COPS7B (COP9 signalosome subunit 7B)
- DLGAP1 (DLG associated protein 1)
- DLGAP4 (DLG associated protein 4)
- DSG2 (desmoglein 2)
- DSTNP2 (DSTN pseudogene 2)
- DYNLT3 (dynein light chain Tctex-type 3)
- DYRK1B (dual specificity tyrosine phosphorylation regulated kinase 1B)
- ENPP1 (ectonucleotide pyrophosphatase/phosphodiesterase 1)
- GMNN (geminin DNA replication inhibitor)
- GRM4 (glutamate metabotropic receptor 4)
- HHLA1 (HHLA1 neighbor of OC90)
- HLA-DRA (major histocompatibility complex, class II, DR alpha)
- ITCH (itchy E3 ubiquitin protein ligase)
- ITGA2 (integrin subunit alpha 2)
- NAXD (NAD(P)HX dehydratase)
- NOTCH1 (notch receptor 1)
- NOX1 (NADPH oxidase 1)
- NRSN2 (neurensin 2)
- TBX2 (T-box transcription factor 2)
- ZWILCH (zwilch kinetochore protein)
- ZWINT (ZW10 interacting kinetochore protein)
- ZXDC (ZXD family zinc finger C)

Down-regulated or lower (21):
- ABHD6 (abhydrolase domain containing 6, acylglycerol lipase)
- ANKRA2 (ankyrin repeat family A member 2)
- ATP6V1D (ATPase H+ transporting V1 subunit D)
- BBS7 (Bardet-Biedl syndrome 7)
- BSPRY (B-box and SPRY domain containing)
- CALU (calumenin)
- CAPN1 (calpain 1)
- CCL5 (C-C motif chemokine ligand 5)
- CDK10 (cyclin dependent kinase 10)
- CENPC (centromere protein C)
- ECEL1 (endothelin converting enzyme like 1)
- GYS1 (glycogen synthase 1)
- HFE (homeostatic iron regulator)
- HOMER2 (homer scaffold protein 2)
- KAT7 (lysine acetyltransferase 7)
- KLHL23 (kelch like family member 23)
- MTMR7 (myotubularin related protein 7)
- NALF2 (NALCN channel auxiliary factor 2)
- PRY (PTPN13 like Y-linked)
- XBP1 (X-box binding protein 1)
- ZNF862 (zinc finger protein 862)
